Organism: Homo sapiens
Source: DSigDB
Evidence: expression signature from Connectivity Map microarrays

Down in MCF7 cells (2):
- STIP1 (stress induced phosphoprotein 1)
- DIMT1 (DIM1 rRNA methyltransferase and ribosome maturation factor)

Up in MCF7 cells (1):
- APP (amyloid beta precursor protein)

Down in PC3 cells (5):
APP, BUB1, CTSZ, ESR1, PLEC

Compound: CAY-10397
